Organism: Homo sapiens
Source: Harmonizome dataset Tahoe Therapeutics Tahoe 100M Perturbation Atlas
Set type: drug perturbation
Association: gene-drug perturbation associations by differential expression of gene following drug perturbation
Measurement: gene expression by RNA-seq

Increased expression (100):
- ATXN1 (ataxin 1)
- PALM2AKAP2 (PALM2 and AKAP2 fusion)
- PKM (pyruvate kinase M1/2)
- MAP4K4 (mitogen-activated protein kinase kinase kinase kinase 4)
- ZSWIM6 (zinc finger SWIM-type containing 6)
- SLC38A2 (solute carrier family 38 member 2)
- CD55 (CD55 molecule (Cromer blood group))
- FNDC3A (fibronectin type III domain containing 3A)
- PLOD2 (procollagen-lysine,2-oxoglutarate 5-dioxygenase 2)
- NABP1 (nucleic acid binding protein 1)
- AREG (amphiregulin)
- ATM (ATM serine/threonine kinase)
- SAMD4A (sterile alpha motif domain containing 4A)
- WSB1 (WD repeat and SOCS box containing 1)
- ERO1A (endoplasmic reticulum oxidoreductase 1 alpha)
- ASPH (aspartate beta-hydroxylase)
- CD44 (CD44 molecule (IN blood group))
- BIRC3 (baculoviral IAP repeat containing 3)
- CRIM1 (cysteine rich transmembrane BMP regulator 1)
- N4BP2L2 (NEDD4 binding protein 2 like 2)
- CLIP1 (CAP-Gly domain containing linker protein 1)
- ERRFI1 (ERBB receptor feedback inhibitor 1)
- IGF2 (insulin like growth factor 2)
- NCEH1 (neutral cholesterol ester hydrolase 1)
- RIGI (RNA sensor RIG-I)
- ABTB2 (ankyrin repeat and BTB domain containing 2)
- C6orf62 (chromosome 6 open reading frame 62)
- DNER (delta/notch like EGF repeat containing)
- PDE4D (phosphodiesterase 4D)
- CDCP1 (CUB domain containing protein 1)
- GNA12 (G protein subunit alpha 12)
- CASP4 (caspase 4)
- KPNA4 (karyopherin subunit alpha 4)
- UACA (uveal autoantigen with coiled-coil domains and ankyrin repeats)
- PBX3 (PBX homeobox 3)
- ABL1 (ABL proto-oncogene 1, non-receptor tyrosine kinase)
- NLN (neurolysin)
- SERPINE2 (serpin family E member 2)
- WWC2 (WW and C2 domain containing 2)
- KDM5A (lysine demethylase 5A)
- ANO6 (anoctamin 6)
- BCAR3 (BCAR3 adaptor protein, NSP family member)
- HIVEP2 (HIVEP zinc finger 2)
- TOR1AIP2 (torsin 1A interacting protein 2)
- PITPNC1 (phosphatidylinositol transfer protein cytoplasmic 1)
- UBE2H (ubiquitin conjugating enzyme E2 H)
- ELOF1 (elongation factor 1)
- FLNB (filamin B)
- GPC5 (glypican 5)
- BOD1L1 (biorientation of chromosomes in cell division 1 like 1)
- ENO2 (enolase 2)
- NSRP1 (nuclear speckle splicing regulatory protein 1)
- MCL1 (MCL1 apoptosis regulator, BCL2 family member)
- TRPC1 (transient receptor potential cation channel subfamily C member 1)
- ZFAND3 (zinc finger AN1-type containing 3)
- ATP2B1 (ATPase plasma membrane Ca2+ transporting 1)
- SON (SON DNA and RNA binding protein)
- VEGFC (vascular endothelial growth factor C)
- SEMA3C (semaphorin 3C)
- HUWE1 (HECT, UBA and WWE domain containing E3 ubiquitin protein ligase 1)
- CEMIP2 (cell migration inducing hyaluronidase 2)
- PRG2 (proteoglycan 2, pro eosinophil major basic protein)
- DYM (dymeclin)
- GLS2 (glutaminase 2)
- MYO9B (myosin IXB)
- USO1 (USO1 vesicle transport factor)
- CAMKMT (calmodulin-lysine N-methyltransferase)
- DDX5 (DEAD-box helicase 5)
- SLC2A1 (solute carrier family 2 member 1)
- MED13 (mediator complex subunit 13)
- HLA-B (major histocompatibility complex, class I, B)
- SLCO4A1 (solute carrier organic anion transporter family member 4A1)
- EXT1 (exostosin glycosyltransferase 1)
- OXSR1 (oxidative stress responsive kinase 1)
- CELF1 (CUGBP Elav-like family member 1)
- DIS3L2 (DIS3 like 3'-5' exoribonuclease 2)
- EGFR (epidermal growth factor receptor)
- UBE2E1 (ubiquitin conjugating enzyme E2 E1)
- GPATCH2L (G-patch domain containing 2 like)
- HDAC9 (histone deacetylase 9)
- ADAMTS6 (ADAM metallopeptidase with thrombospondin type 1 motif 6)
- NSMCE2 (NSE2 SUMO ligase component of SMC5/6 complex)
- PCLO (piccolo presynaptic cytomatrix protein)
- SMAD3 (SMAD family member 3)
- BNIP3L (BCL2 interacting protein 3 like)
- STARD13 (StAR related lipid transfer domain containing 13)
- INTS6 (integrator complex subunit 6)
- EIF4G2 (eukaryotic translation initiation factor 4 gamma 2)
- ETS1 (ETS proto-oncogene 1, transcription factor)
- TAS2R14 (taste 2 receptor member 14)
- STAT3 (signal transducer and activator of transcription 3)
- USP25 (ubiquitin specific peptidase 25)
- PANK3 (pantothenate kinase 3)
- TXNIP (thioredoxin interacting protein)
- AATF (apoptosis antagonizing transcription factor)
- CD59 (CD59 molecule (CD59 blood group))
- SNX13 (sorting nexin 13)
- MTREX (Mtr4 exosome RNA helicase)
- ANP32B (acidic nuclear phosphoprotein 32 family member B)
- PHLDA1 (pleckstrin homology like domain family A member 1)

Decreased expression (100):
- GAPDH (glyceraldehyde-3-phosphate dehydrogenase)
- VIM (vimentin)
- HSP90B1 (heat shock protein 90 beta family member 1)
- HSPA5 (heat shock protein family A (Hsp70) member 5)
- NCOR1 (nuclear receptor corepressor 1)
- TAF1D (TATA-box binding protein associated factor, RNA polymerase I subunit D)
- KANSL1 (KAT8 regulatory NSL complex subunit 1)
- DST (dystonin)
- WAC (WW domain containing adaptor with coiled-coil)
- LDHA (lactate dehydrogenase A)
- PARD3 (par-3 family cell polarity regulator)
- HILPDA (hypoxia inducible lipid droplet associated)
- ANXA2 (annexin A2)
- YWHAZ (tyrosine 3-monooxygenase/tryptophan 5-monooxygenase activation protein zeta)
- HSP90AA1 (heat shock protein 90 alpha family class A member 1)
- RBM39 (RNA binding motif protein 39)
- SPAG9 (sperm associated antigen 9)
- HNRNPU (heterogeneous nuclear ribonucleoprotein U)
- AP3B1 (adaptor related protein complex 3 subunit beta 1)
- SEPTIN7 (septin 7)
- GNAS (GNAS complex locus)
- FUS (FUS DNA/RNA binding protein)
- PTMA (prothymosin alpha)
- PTK2 (protein tyrosine kinase 2)
- GOLGA4 (golgin A4)
- ZC3H13 (zinc finger CCCH-type containing 13)
- CANX (calnexin)
- HNRNPA2B1 (heterogeneous nuclear ribonucleoprotein A2/B1)
- RSF1 (remodeling and spacing factor 1)
- BIRC6 (baculoviral IAP repeat containing 6)
- ERBIN (erbb2 interacting protein)
- NUCKS1 (nuclear casein kinase and cyclin dependent kinase substrate 1)
- CALU (calumenin)
- AHNAK (AHNAK nucleoprotein)
- SQSTM1 (sequestosome 1)
- LCORL (ligand dependent nuclear receptor corepressor like)
- ANXA1 (annexin A1)
- MAP1B (microtubule associated protein 1B)
- PPP6R3 (protein phosphatase 6 regulatory subunit 3)
- TCF12 (transcription factor 12)
- EEF2 (eukaryotic translation elongation factor 2)
- BSG (basigin (Ok blood group))
- ZNF609 (zinc finger protein 609)
- UBXN7 (UBX domain protein 7)
- GPC6 (glypican 6)
- ADAM17 (ADAM metallopeptidase domain 17)
- RRBP1 (ribosome binding protein 1)
- HELZ (helicase with zinc finger)
- CTNND1 (catenin delta 1)
- RACK1 (receptor for activated C kinase 1)
- TPT1 (tumor protein, translationally-controlled 1)
- TRIO (trio Rho guanine nucleotide exchange factor)
- NSD2 (nuclear receptor binding SET domain protein 2)
- PAIP2 (poly(A) binding protein interacting protein 2)
- RPLP1 (ribosomal protein lateral stalk subunit P1)
- ASXL1 (ASXL transcriptional regulator 1)
- MAP3K2 (mitogen-activated protein kinase kinase kinase 2)
- SEMA3A (semaphorin 3A)
- ANKHD1 (ankyrin repeat and KH domain containing 1)
- TRIM44 (TRIM family member 44)
- NAV3 (neuron navigator 3)
- R3HDM1 (R3H domain containing 1)
- ETNK1 (ethanolamine kinase 1)
- KIF5B (kinesin family member 5B)
- COG6 (component of oligomeric golgi complex 6)
- HSPH1 (heat shock protein family H (Hsp110) member 1)
- RPL12 (ribosomal protein L12)
- RBM26 (RNA binding motif protein 26)
- ZNF292 (zinc finger protein 292)
- THSD4 (thrombospondin type 1 domain containing 4)
- FMNL2 (formin like 2)
- EXOC4 (exocyst complex component 4)
- OGA (O-GlcNAcase)
- DIAPH3 (diaphanous related formin 3)
- EIF1 (eukaryotic translation initiation factor 1)
- PRSS23 (serine protease 23)
- YWHAE (tyrosine 3-monooxygenase/tryptophan 5-monooxygenase activation protein epsilon)
- FXR1 (FMR1 autosomal homolog 1)
- CAVIN1 (caveolae associated protein 1)
- ARHGEF28 (Rho guanine nucleotide exchange factor 28)
- FTH1 (ferritin heavy chain 1)
- LRRFIP1 (LRR binding FLII interacting protein 1)
- ZC3HAV1 (zinc finger CCCH-type containing, antiviral 1)
- TOP2A (DNA topoisomerase II alpha)
- SEPTIN10 (septin 10)
- ZBTB20 (zinc finger and BTB domain containing 20)
- VDAC1 (voltage dependent anion channel 1)
- H3-3B (H3.3 histone B)
- TBL1XR1 (TBL1X/Y related 1)
- SYNJ2 (synaptojanin 2)
- RAB2A (RAB2A, member RAS oncogene family)
- ZBTB10 (zinc finger and BTB domain containing 10)
- HMGB1 (high mobility group box 1)
- CDH4 (cadherin 4)
- KMT2A (lysine methyltransferase 2A)
- TPD52 (tumor protein D52)
- APLP2 (amyloid beta precursor like protein 2)
- PIAS1 (protein inhibitor of activated STAT 1)
- DERA (deoxyribose-phosphate aldolase)
- PPFIBP1 (PPFIB scaffold protein 1)

Gene list: Lenalidomide (hemihydrate)_SW 1271
Lenalidomide (hemihydrate) perturbation in SW 1271 cell line (Tahoe Therapeutics)
